Organism: Homo sapiens
Source: Enrichr library LINCS L1000 Chem Pert
Set type: genes differentially expressed after treatment with a drug or compound
Resource: https://clue.io/

Up-regulated or higher (166):
CFD, ALDH1A1, PRUNE2, LRRC8D, PAM, CD74, EFEMP2, COL1A2, PDLIM1, NCAM1, NEU1, MATN2, C1S, AOPEP, HLA-DMA, MTSS1, PLPP1, FEZ1, UCP2, SORBS1, ST6GAL1, PBX1, GSTA4, TM7SF2, TXNIP,
GOLPH3L, EAPP, HLA-DRB1, HCFC1R1, IGFBP5, TSPAN31, NOL3, HLA-DPB1, MEF2C, MAF, GPM6B, SPATA20, IRF9, SELENOP, RBP1, NEAT1, GLUL, TPP1, KRT4, SULT1A1, CRYAB, ST6GALNAC2, STON1, MVP, DES,
RARRES1, MUC1, IFI27, SULT1A2, C1RL, HS2ST1, PTPRZ1, SCRG1, ATP1A2, PLA2G2A, SIDT2, OBSL1, MAGED2, CD14, MINDY1, ISG15, CADM1, QPRT, EFNA1, PLD3, METRN, GPNMB, VCAN, BTBD3, TMEM135,
ACKR3, BEX4, LXN, HLA-E, ID4, H2BC5, CCND2, E2F2, EFEMP1, FOSB, HLA-DRA, HMG20B, PNRC1, SLC35E2B, NUPR1, SCPEP1, SPTSSA, SPAG4, TUBB2B, ANXA4, SERPINF1, HMGN3, ORAI3, SH3BGRL, APOD,
OSBPL9, BTG1, IFI6, SLPI, GJA1, GSN, JUN, FOXO1, PCP4, ERBB2, BTG2, ABLIM1, C1R, TRIM22, RPL37A, POLD4, SORBS2, ACTG2, H2AC6, NRCAM, ASCL1, BEX1, PDGFD, CCN3, MEIS1,
ANGPT1, SOX4, MYLK, PYCARD, SERPINB3, CAPN1, MGP, LUM, TRIM2, HLA-B, AGT, IDH1, RNASET2, YPEL5, SPON2, PBXIP1, ALDH3A2, IGFBP6, CBLB, TAGLN, DHX40, PLEKHB1, RABAC1, CEACAM5, KRT6A,
SOX2, IFITM1, PDCD4, PLCB1, KRT13, PPIC, GPM6A, PIR, LMOD1, PRSS23, EPHA3, ATP1B1, ARMCX2, TPD52L1, TNFSF10, GBP2

Down-regulated or lower (89):
MTHFD2 LTF IER2 KRT18 NETO2 BTG3 KRT81 MRTO4 MCM6 CDCA4 DDX21 DKK1 NUP58 CDC25A TYMS PPIF MICAL2 DUSP5 STX1A MYC GAL MYBL1 IER3 SCML1 SLC20A1
NOLC1 ATAD2 CENPU TMEM158 DSCC1 IGFBP3 MCM7 FEN1 FOSL1 BOP1 ETV1 MCM10 CEMIP2 CCND3 HMGA2 DUSP2 MCUR1 GINS2 MGLL DKC1 PNP IL7R CDK2 EREG PMAIP1
RRM2 HSPH1 SORL1 JMJD6 HMGA1 CDC6 MCM3 DTL PPAT APOBEC3B PLAUR SPRY4 TUBG1 ZWINT YRDC MMP9 ORC1 AZGP1 DUSP4 ANO1 SFRP1 HES1 CCND1 PHLDA2 TRIP13
MMP1 HSPA8 SPRY2 CST7 GPRC5A MYBL2 MAK16 CDC45 ITGB5 POLE2 MCM4 DUSP6 PHLDA1 TFRC

Gene set: LJP006 A375 24H-gefitinib-3.33
